# etifenin-3998

Organism: Homo sapiens
Source: Harmonizome dataset CMAP Signatures of Differentially Expressed Genes for Small Molecules
Set type: small molecule perturbation
Association: gene-small molecule associations by differential expression of gene following small molecule perturbation
Measurement: gene expression by microarray

Increased expression (97):
- LINC00115 (long independently transcribed non-coding RNA 115)
- BET1L (Bet1 golgi vesicular membrane trafficking protein like)
- MMP13 (matrix metallopeptidase 13)
- CACNA1G (calcium voltage-gated channel subunit alpha1 G)
- SCGB2A1 (secretoglobin family 2A member 1)
- NOTCH3 (notch receptor 3)
- G3BP1 (G3BP stress granule assembly factor 1)
- LY6G6C (lymphocyte antigen 6 family member G6C)
- NRG1 (neuregulin 1)
- TFCP2L1 (transcription factor CP2 like 1)
- TAPT1 (transmembrane anterior posterior transformation 1)
- PTPN22 (protein tyrosine phosphatase non-receptor type 22)
- CASP1 (caspase 1)
- TOX (thymocyte selection associated high mobility group box)
- DDO (D-aspartate oxidase)
- INHBE (inhibin subunit beta E)
- CIC (capicua transcriptional repressor)
- SLC24A3 (solute carrier family 24 member 3)
- CEACAM6 (CEA cell adhesion molecule 6)
- MAFK (MAF bZIP transcription factor K)
- XYLB (xylulokinase)
- RIMS3 (regulating synaptic membrane exocytosis 3)
- ITGB3 (integrin subunit beta 3)
- H2BC13 (H2B clustered histone 13)
- NCAM1 (neural cell adhesion molecule 1)
- ZSCAN18 (zinc finger and SCAN domain containing 18)
- RFXAP (regulatory factor X associated protein)
- PART1 (prostate androgen-regulated transcript 1)
- IFT70A (intraflagellar transport 70A)
- OR10H1 (olfactory receptor family 10 subfamily H member 1)
- IL5RA (interleukin 5 receptor subunit alpha)
- RASAL2 (RAS protein activator like 2)
- MORC1 (MORC family CW-type zinc finger 1)
- HBB (hemoglobin subunit beta)
- TAGLN (transgelin)
- SYT2 (synaptotagmin 2)
- LCOR (ligand dependent nuclear receptor corepressor)
- LINC00652 (long independently transcribed non-coding RNA 652)
- STAT2 (signal transducer and activator of transcription 2)
- TSPAN8 (tetraspanin 8)
- IL1RN (interleukin 1 receptor antagonist)
- ZNF609 (zinc finger protein 609)
- AKR1C4 (aldo-keto reductase family 1 member C4)
- ADAM7 (ADAM metallopeptidase domain 7)
- TLE2 (TLE family member 2, transcriptional corepressor)
- RNF208 (ring finger protein 208)
- SLC35C1 (solute carrier family 35 member C1)
- LAMA4 (laminin subunit alpha 4)
- GABRP (gamma-aminobutyric acid type A receptor subunit pi)
- FUZ (fuzzy planar cell polarity protein)
- MYL4 (myosin light chain 4)
- GJA4 (gap junction protein alpha 4)
- CDC5L (cell division cycle 5 like)
- GPR183 (G protein-coupled receptor 183)
- LRRC37BP1 (leucine rich repeat containing 37B pseudogene 1)
- GC (GC vitamin D binding protein)
- GSK3A (glycogen synthase kinase 3 alpha)
- TG (thyroglobulin)
- AMFR (autocrine motility factor receptor)
- FUT6 (fucosyltransferase 6)
- CALD1 (caldesmon 1)
- TRD (T cell receptor delta locus)
- INKA2 (inka box actin regulator 2)
- F13B (coagulation factor XIII B chain)
- BRME1 (break repair meiotic recombinase recruitment factor 1)
- RPS4Y1 (ribosomal protein S4 Y-linked 1)
- DNASE1L3 (deoxyribonuclease 1L3)
- CDC42 (cell division cycle 42)
- PTPRCAP (protein tyrosine phosphatase receptor type C associated protein)
- HOXA4 (homeobox A4)
- TLK1 (tousled like kinase 1)
- XIST (X inactive specific transcript)
- PRDM14 (PR/SET domain 14)
- HIPK3 (homeodomain interacting protein kinase 3)
- SRSF6 (serine and arginine rich splicing factor 6)
- GAL3ST4 (galactose-3-O-sulfotransferase 4)
- PLA2G5 (phospholipase A2 group V)
- ITGB8 (integrin subunit beta 8)
- TECTA (tectorin alpha)
- GPR37L1 (G protein-coupled receptor 37 like 1)
- ZNF362 (zinc finger protein 362)
- CALHM2 (calcium homeostasis modulator family member 2)
- TBC1D2 (TBC1 domain family member 2)
- DPF3 (double PHD fingers 3)
- PPARD (peroxisome proliferator activated receptor delta)
- EPB41L4A (erythrocyte membrane protein band 4.1 like 4A)
- NTF3 (neurotrophin 3)
- YTHDC2 (YTH N6-methyladenosine RNA binding protein C2)
- APOBEC3F (apolipoprotein B mRNA editing enzyme catalytic subunit 3F)
- DOCK3 (dedicator of cytokinesis 3)
- TTN (titin)
- CEP162 (centrosomal protein 162)
- VPS50 (VPS50 subunit of EARP/GARPII complex)
- KIT (KIT proto-oncogene, receptor tyrosine kinase)
- CTNNB1 (catenin beta 1)
- CDK20 (cyclin dependent kinase 20)
- KANSL3 (KAT8 regulatory NSL complex subunit 3)

Decreased expression (96):
ANKRD11, ANKRD36B, ASAP1-IT1, BARD1, BBX, C1orf56, CCDC15, CCNT1, CDKN1A, CERT1, CLDN14, CPEB1, CRELD1, CUEDC1, DCAF13, DCAF16, DCBLD2, DEPDC1, ELAVL2, ESF1, EYA4, FAM169A, FBXW12, FER, FKSG49,
FOXO3, GAREM1, GRB2, GTF2H3, GTF2H4, HELLS, IFIT2, IFT22, IL7R, ITGA2, KIRREL1, LOC100272216, LRP6, MAP3K2, MAP9, MAVS, MBTPS2, MCM3AP-AS1, MCOLN1, MED1, METTL25B, MIS18BP1, NAA15, NFAT5, NFIC,
NINL, NR1D2, PCYOX1, PDP1, PLEKHA1, POLH, POLR1B, PRKAB2, PTCD2, PTGFR, RBM41, RNF25, RPL13P5, RSRC1, SCYL2, SETD6, SKI, SLC26A2, SLIT2, SMAD5, SMG1, SPIN1, SYNJ2BP, TANC2, TEAD1,
TGFBRAP1, THOC2, TMEM260, TSPAN5, TTBK2, UBE2W, UGCG, USP13, XPNPEP3, XRCC2, ZBTB38, ZNF12, ZNF148, ZNF264, ZNF37BP, ZNF430, ZNF654, ZNF675, ZNF770, ZNF91, ZWILCH
